Organism: Homo sapiens
Source: Harmonizome dataset GEO Signatures of Differentially Expressed Genes for Kinase Perturbations
Set type: kinase perturbation
Association: gene-kinase associations by differential expression of gene following perturbation of kinase
Measurement: gene expression by microarray

Increased expression (300):
ZNF200, LRRFIP2, GPRASP3, ZNF493, RPS4X, DIS3L2, TMED10, ZNF155, PTGS2, SRPX2, DCP1A, ASB11, CCDC54, COL14A1, NNT, GTF2H5, MISFA, STARD7-AS1, PDCD6IP, CAPN3, IBTK, F11R, PRKXP1, LOC100996654, PAIP2,
GNAT3, B3GAT2, EFCAB14, WTAP, ZBED5, PRRC1, GSPT1, SULT1A1, AASDH, PTPRS, DCT, SLC33A1, LOC221272, PIGF, FAM124B, TC2N, RPP25L, MPZL2, POU2AF1, NKAPD1, ASPN, CYLD, LOC101928283, TMEM25, DENND4C,
ARHGEF12, HLF, CNN1, ALDH5A1, FBXL17, BMP3, MIA3, PCNX1, CASC2, RPL35A, VCAN, COG4, LOC645513, PGM3, NDUFAF8, TSPAN1, COX14, PPIB, PAX8-AS1, LOC389834, DIRAS3, GCNA, AGGF1, SNRK, HEXB,
ZDHHC20, MON1B, LINC01492, MTRES1, HERC4, DNAAF9, FAM149A, ADGRL3, LRCH3, IQCK, TBC1D14, DACH1, RAP1GDS1, JCAD, RBM11, CLIC2, COL4A3, CSF2RB, ARHGAP18, DUSP19, MYCT1, SLAMF7, GIMAP6, SH3GL1P1, MBNL1,
TMEM26, HAND1, STAT1, TSSK1B, DNAJC6, DNAJC16, GLB1, TLK2, TMEM167A, MCTS1, CEP83-DT, PAX2, APIP, COG1, LOC157273, PDIA3, USP30, ZNF44, SFTA3, LEO1, TTC1, MERTK, CCDC152, UBR2, REXO1L1P,
ERLEC1, DPPA4, PGS1, LOC101929089, CDH19, TTC23L, TDRD1, IPPK, ATP6V1D, LOC728805, CT62, NAPEPLD, LOC151760, MACROH2A1, LILRA4, TTC3, FGF1, HSPA5, SCEL, RABGAP1L, MPI, MED4, GALNT1, LINC00463, UVSSA,
RHBDL2, UQCRQ, ZFYVE16, LOC100131053, LOC100132057, CASP9, CHD9, OSBPL2, OTULIN, ATXN1L, UBN2, FAM86C1P, DRC9, GSAP, OR2F2, PJVK, SDCBP, ZNF586, DUOX2, ZKSCAN3, KAT6B, MATN2, ZNF17, LOC100288238, LOC729652,
BSDC1, GUSBP3, IGDCC3, DRC2, SMU1, PURB, LINC01490, TCP11, AGBL3, BBX, LINC00536, SCP2, SMAD4, DNAL1, DUXAP10, HGSNAT, TRPC6, SDHD, DCX, GPR137B, WDPCP, FGF10, SNX6, LOC101928663, LOC554206,
MUC7, C10orf90, DYNLRB2, LOC100129112, RHOBTB3, LINC00667, CIMIP1, SPG21, LOC439933, LOC101928201, MCMDC2, IFNAR2, GPD1L, HDAC8, ANKRD55, IDO2, STK38, TMEM52B, RPS21, NALCN, LOC101928231, CDC14B, HPGD, GNPDA1, DMP1,
PTRHD1, VPS13C, LOC90834, WDR19, BRDT, PRDM15, LANCL3, ANKRD44, CCDC148, RFTN2, EIF2AK3, MED28, GCC2, ZNF355P, BRWD1, FBXW8, LOC644450, FASTK, PGK1, SYNJ2BP, LOC645261, TRAM1, RANBP17, CYB5D2, LARP4B,
COX7B, VPS33B, C6orf89, TM2D3, LOC100130705, PMP2, SERTAD3, CMTM6, LOC157503, VPS36, NR0B1, PEX16, PSME2, COLGALT2, EGLN1, YPEL2, DLG5, FAM169BP, LOC100130815, LOC101928519, AIFM1, STAMBP, STMP1, METAP1D, SATB2,
OR5P3, PSMA3-AS1, THSD7A, SEC62, RGS8, C6orf62, COL24A1, XPA, FUT4, AAMDC, LRRC37A3, ST20, VAV3, PHF3, RNF149, CD164, TMEM100, CLUL1, AQP4-AS1, MYOT, VPS13A, SPRYD4, LOC100129550, DNAH9, CACNB4

Decreased expression (300):
PPP3CB, CR1, CFAP221, CFAP57, ADAMTS17, MMP28, LAMC3, ATP4B, MUC4, PTTG3P, GALNT14, GGN, AQP5, SLC12A4, TNRC18, LRR1, CFAP107, PAX6, TSPAN16, HIRIP3, ADGRG3, P2RX2, PDE7A, KSR1, PDE6B,
GABRD, CD300A, HAP1, LOC100288123, MAPK4, LILRA2, C6orf58, RNF212, DSTNP2, PREX2, ANKRD33B, CIP2A, KRT75, EPHB6, COL1A2, ACO2, SGCD, AQP6, TMEM26-AS1, CACNB2, EPCIP, SOX17, CHCHD1, TMEM232, LOC149351,
PAX5, TMEM177, LOC286382, UBE2F, IGFBP1, SCAND1, OVOL1, HTR2A, F12, JPH3, HAUS1, PSPN, NR0B2, MTBP, LINC00689, TXNRD2, PSME3IP1, ARHGAP30, DKFZP451A211, SLC1A2, WNT5B, TMPO, RGS6, CCDC184, RGL4,
VENTXP1, LOC100507201, ADCY5, DEUP1, RO60, ZBP1, PRO1082, HOPX, TTLL2, FAM238C, SULT1E1, TRIO, TMEM273, TBX1, MAL, CACNG8, PFKP, SLFN13, NR2E3, PTPRC, VWA8-AS1, LOC340074, LILRA5, GEMIN7, VNN3P,
LOC340340, CCDC85C, CDCA2, TRMT112, SDR42E1, ALB, LMX1B, ANKRD30B, ZFY-AS1, HS6ST1, LRRC77P, PIPOX, CST11, GJA8, ULK2, SMC2, LOC100506274, KNL1, MAPT-AS1, APLF, BMP7, CRYBG2, B3GAT1-DT, SPMIP9, POM121L9P,
LY6G6D, CFAP91, KRTAP5-AS1, RTP5, LOC101927516, LOC440149, SPRY3, XPNPEP2, PPOX, LINC01352, BTG3, GSTT4, ZKSCAN7, LOC100506675, SNUPN, LRRC4, LCK, KCNK2, FCRL3, ARHGEF15, SPEG, SNX32, PPDPFL, LOC340107, SOCS1,
OR7D2, HIPK1, TWSG1, SIGLEC7, TSHR, GALNT18, COL6A5, CACNA1C, CYLC2, MKX, GPR35, CELA2B, LINC01118, RETN, ABCC13, ZNRD2, LOC100129620, TRIM7, FAH, NPBWR2, KCNJ13, DCK, LAMB4, HOXD12, TOX3,
ALS2CL, ATP13A3-DT, CYSLTR1, GPR78, PAPPA2, RARRES1, DCLRE1A, MATN1, LOC101927292, LINC00937, OSTC, SRMS, CRLF2, LOC101927257, ZNF681, GSDMC, FOXG1, PHKA1-AS1, SLC12A3, CST9L, CRABP2, UPB1, ADNP2, RIMS4, EQTN,
HS3ST6, ALDOAP2, PRAC2, CTTNBP2, CHDH, LRTOMT, CXorf58, C1QTNF7, ABCC6P1, TYR, PTPRN2, SPMIP10, UNC13D, CLNK, EGFLAM-AS2, STX19, RAB37, CUTC, LOC101928995, LOC644852, CFAP92, LILRB5, GGT1, SCRT1, DKKL1,
POLD3, PCIF1, HAPLN4, KLHL32, LINC01281, ACTBP9, SAMD14, DBF4B, CD52, IGL, NAA20, KRT17, NSUN2, LINC00276, ELAVL1, MELTF, PIGC, HGF, SLC5A1, TBX4, KCNH2, KIF14, EMX2OS, SCML4, CDC14C,
FGFR2, TEX11, KANSL3, GLP1R, ITGB2, SLC8A1-AS1, TNFRSF18, PNMA8B, ZCCHC13, SPATA31E1, GLS2, CCL24, GPR171, CASZ1, LOC285692, C21orf91-OT1, PDC, EMX2, PGAP3, ST3GAL3, LOC101929645, PNPLA4, SFTA1P, RBM24, LINC01267,
RAPGEF1, MYL2, LHX5, ZAR1, ELF3, ERFE, XCR1, OXGR1, S100A12, KLK8, BAHCC1, ZNF252P-AS1, GAD2, HMGCLL1, SFTPB, CROCC, CMC2, AGXT, EFNA2, KCNH4, RHO, MYO7B, PTPN18, FIRRM, LINC01088

Gene list: CDK2_knockdown_132_GSE31534
Study: GSE31534
Link: http://www.ncbi.nlm.nih.gov/geo/query/acc.cgi?acc=GSE31534
